CPC009 A549 24H-BRD-K79222491-10.0
Homo sapiens, Enrichr library LINCS L1000 Chem Pert

Set type: genes differentially expressed after treatment with a drug or compound
Resource: https://clue.io/

Up-regulated or higher (159):
PRKCI, ZNF783, MAP4K5, TALDO1, EN1, NRP1, KCND3, NR4A2, BBIP1, MTMR4, LEPR, RBCK1, OR7E47P, TCP10L3, CLCNKB, SULT1E1, INF2, PRDM2, ZNF79, NPAS2, PRDM4, IRF5, ALMS1, FOS, ANAPC5,
ECPAS, LMO4, ZNHIT2, KCNJ3, ARHGAP33, ZNHIT6, NFE2L1, EHD2, ARHGAP35, LTBP4, SCYL3, ARHGAP19, PHC1, NPTN, MAP3K7, KRTAP2-4, ZFAND5, SYNRG, PIP4K2A, NR4A3, PRNP, TANC2, P2RY2, DTX2, ATP2B1,
PRDM5, ZNHIT1, KIF18B, ZRSR2, ITCH, P2RY14, HSPG2, GSAP, TAX1BP1, ADD3, IFNW1, NOTCH2, ZNF93, MPP3, PRPF18, NUSAP1, VIPAS39, PLXNB2, ITGA1, ARHGAP22, ZNF329, GGCX, NEU2, PTMA, NPAS1,
PTPN21, PPIA, PDGFRL, OGT, ITGA2B, NOS2, RADX, ITM2B, XBP1, IGF2R, SRCAP, SEC63, EID1, WSB1, ZNF787, RETSAT, HUS1, LDB3, TCF3, LOX, PRPH, COCH, TM4SF1, KCNMA1, CYP2A7P1,
TCF12, MTMR1, UCP3, LGR4, SUB1, ATP6V0A1, TBX10, KCNJ12, TAOK2, IGFALS, DLEC1, DOCK6, KBTBD11, NRXN2, TCP10L, APMAP, PRDM9, MAB21L1, CYP51A1, RPAIN, ITGA8, NPRL3, PPFIBP2, HNRNPA3, PRR16,
NUDT18, PRR14, IDH3A, PDE4DIP, SOS2, DPYSL4, ITPK1, HUNK, ID4, KCNK5, HACL2, DPT, LPAL2, FAM234B, ZP2, DTNA, MLNR, IQCH, RTN3, FBLN2, KDM4A, TP53AIP1, IL22RA1, TNFAIP8, ITPR1,
JUN, ST8SIA3, ZNRF4, KERA, HAVCR1, CCL17, PIGF, ZNHIT3, QKI

Down-regulated or lower (126):
- ABCF1 (ATP binding cassette subfamily F member 1)
- ACACA (acetyl-CoA carboxylase alpha)
- ADAMTS9 (ADAM metallopeptidase with thrombospondin type 1 motif 9)
- ADCY1 (adenylate cyclase 1)
- AGK (acylglycerol kinase)
- AMACR (alpha-methylacyl-CoA racemase)
- AMPD3 (adenosine monophosphate deaminase 3)
- ANKRD12 (ankyrin repeat domain 12)
- ANKRD55 (ankyrin repeat domain 55)
- AP5S1 (adaptor related protein complex 5 subunit sigma 1)
- APEH (acylaminoacyl-peptide hydrolase)
- APOC4 (apolipoprotein C4)
- AQP1 (aquaporin 1 (Colton blood group))
- ARAP2 (ArfGAP with RhoGAP domain, ankyrin repeat and PH domain 2)
- ARIH2 (ariadne RBR E3 ubiquitin protein ligase 2)
- ARL3 (ARF like GTPase 3)
- ASB1 (ankyrin repeat and SOCS box containing 1)
- ASGR2 (asialoglycoprotein receptor 2)
- ATP2C1 (ATPase secretory pathway Ca2+ transporting 1)
- ATP6V1D (ATPase H+ transporting V1 subunit D)
- ATXN7L1 (ataxin 7 like 1)
- B3GALT1 (beta-1,3-galactosyltransferase 1)
- BABAM2 (BRISC and BRCA1 A complex member 2)
- BRCA2 (BRCA2 DNA repair associated)
- BTC (betacellulin)
- BTG3 (BTG anti-proliferation factor 3)
- C2CD2 (C2 calcium dependent domain containing 2)
- CALM1 (calmodulin 1)
- CALML5 (calmodulin like 5)
- CAPRIN1 (cell cycle associated protein 1)
- CASKIN2 (CASK interacting protein 2)
- CASP1 (caspase 1)
- CASP3 (caspase 3)
- CCDC33 (coiled-coil domain containing 33)
- CCL19 (C-C motif chemokine ligand 19)
- CD81 (CD81 molecule)
- CDHR1 (cadherin related family member 1)
- CDV3 (CDV3 homolog)
- CEACAM5 (CEA cell adhesion molecule 5)
- CENPC (centromere protein C)
- CENPM (centromere protein M)
- CEP83 (centrosomal protein 83)
- CFLAR (CASP8 and FADD like apoptosis regulator)
- CHD3 (chromodomain helicase DNA binding protein 3)
- CHI3L1 (chitinase 3 like 1)
- CHIC2 (cysteine rich hydrophobic domain 2)
- CLN3 (CLN3 lysosomal/endosomal transmembrane protein, battenin)
- COPS8 (COP9 signalosome subunit 8)
- COPZ2 (coat protein complex I subunit zeta 2)
- CPNE1 (copine 1)
- CREM (cAMP responsive element modulator)
- CRISP3 (cysteine rich secretory protein 3)
- CRK (CRK proto-oncogene, adaptor protein)
- CTNND1 (catenin delta 1)
- CYP2D6 (cytochrome P450 family 2 subfamily D member 6 (gene/pseudogene))
- CYP3A5 (cytochrome P450 family 3 subfamily A member 5)
- DAXX (death domain associated protein)
- DCP1A (decapping mRNA 1A)
- DCTN1 (dynactin subunit 1)
- DDR1 (discoidin domain receptor tyrosine kinase 1)
- DEGS1 (delta 4-desaturase, sphingolipid 1)
- DFFA (DNA fragmentation factor subunit alpha)
- DIAPH1 (diaphanous related formin 1)
- DNAJC4 (DnaJ heat shock protein family (Hsp40) member C4)
- DPYD (dihydropyrimidine dehydrogenase)
- DSG2 (desmoglein 2)
- DSP (desmoplakin)
- DYNC2LI1 (dynein cytoplasmic 2 light intermediate chain 1)
- E2F4 (E2F transcription factor 4)
- EEF1D (eukaryotic translation elongation factor 1 delta)
- EHD1 (EH domain containing 1)
- EIF4EBP1 (eukaryotic translation initiation factor 4E binding protein 1)
- ELF5 (E74 like ETS transcription factor 5)
- ELK4 (ETS transcription factor ELK4)
- EML3 (EMAP like 3)
- ENGASE (endo-beta-N-acetylglucosaminidase)
- EP300 (EP300 lysine acetyltransferase)
- EPHB1 (EPH receptor B1)
- ESRRA (estrogen related receptor alpha)
- ESS2 (ess-2 spliceosome associated protein)
- FBXO11 (F-box protein 11)
- FCAR (Fc alpha receptor)
- FGFR2 (fibroblast growth factor receptor 2)
- FKBP4 (FKBP prolyl isomerase 4)
- GATA3 (GATA binding protein 3)
- GFI1B (growth factor independent 1B transcriptional repressor)
- GGCX (gamma-glutamyl carboxylase)
- GNA11 (G protein subunit alpha 11)
- GNPDA1 (glucosamine-6-phosphate deaminase 1)
- GRN (granulin precursor)
- HADHB (hydroxyacyl-CoA dehydrogenase trifunctional multienzyme complex subunit beta)
- HFE (homeostatic iron regulator)
- HGFAC (HGF activator)
- HIKESHI (heat shock protein nuclear import factor hikeshi)
- HLA-B (major histocompatibility complex, class I, B)
- HNRNPH2 (heterogeneous nuclear ribonucleoprotein H2)
- HROB (homologous recombination factor with OB-fold)
- IQGAP1 (IQ motif containing GTPase activating protein 1)
- JADE2 (jade family PHD finger 2)
- JMJD6 (jumonji domain containing 6, arginine demethylase and lysine hydroxylase)
- LAGE3 (L antigen family member 3)
- LRP10 (LDL receptor related protein 10)
- METRN (meteorin, glial cell differentiation regulator)
- NGRN (neugrin, neurite outgrowth associated)
- NR1H2 (nuclear receptor subfamily 1 group H member 2)
- OARD1 (O-acyl-ADP-ribose deacylase 1)
- PAK6 (p21 (RAC1) activated kinase 6)
- PGM1 (phosphoglucomutase 1)
- PSMD2 (proteasome 26S subunit ubiquitin receptor, non-ATPase 2)
- PTK2B (protein tyrosine kinase 2 beta)
- RFX5 (regulatory factor X5)
- RPL39L (ribosomal protein L39 like)
- SATB1 (SATB homeobox 1)
- SKIC2 (SKI2 subunit of superkiller complex)
- SMIM8 (small integral membrane protein 8)
- SOX11 (SRY-box transcription factor 11)
- STAT5B (signal transducer and activator of transcription 5B)
- TBP (TATA-box binding protein)
- TIMP2 (TIMP metallopeptidase inhibitor 2)
- TMEM258 (transmembrane protein 258)
- TRIB1 (tribbles pseudokinase 1)
- TSPAN3 (tetraspanin 3)
- UBE2J1 (ubiquitin conjugating enzyme E2 J1)
- USP14 (ubiquitin specific peptidase 14)
- ZNF862 (zinc finger protein 862)
- ZNF91 (zinc finger protein 91)
